Organism: Mus musculus
Source: Enrichr library RNAseq Automatic GEO Signatures Mouse
Set type: genes differentially expressed between conditions of a GEO RNA-seq study

Up-regulated or higher (250):
Gm42669, Rraga, Timm17a, Acox1, Myd88, Anxa7, Mafg, Stt3a, Mrpl11, Sdc4, Supt7l, Irgm1, Utp11, Zfp672, Mettl16, Mrpl41, Zfas1, Arhgef12, Pfas, Farsa, Sqstm1, Ublcp1, Zmat3, Atp6v0e, Nom1,
Inka2, Ddx39a, Lbhd1, Jade2, Jakmip1, Plin2, Ccdc141, Hspa5, Fam120b, Cdkn1a, Tmem140, Cltb, Sesn2, Noa1, Tbl3, Ppil3, Msto1, Bbc3, Dnajc11, Prkd2, Bax, Hyou1, Flna, Mtg2, Aldh4a1,
Tefm, Tnrc6a, Gpn3, Lrrc8d, Abcc5, Btbd19, GM10038, Zfp457, Med22, Nabp1, Ap4s1, Ap4m1, Gm37515, Las1l, Niban1, Thyn1, Lsg1, Grk1, Ccdc137, Zfp276, Polr1e, Kctd14, Trib3, Hps5, Tmem184c,
Gbp4, Zfp738, Perm1, Psrc1, Mettl17, Tmem69, Ccdc86, Ift20, Polk, Psmc2, Fbxo33, Rps27l, Txnrd1, Mecr, Nol8, 9930111J21Rik2, Fth1, Sec61a1, Asb6, Gtse1, Nfu1, Nip7, Ubc, Acap3, Arfrp1,
Cpeb2, Ercc5, Gbp8, Gm14296, Ints2, GM10717, Eef1akmt2, Osbpl7, Bloc1s2, Hypk, Cyb5rl, Asb13, Lztr1, Nomo1, Coq4, Ftl1, Snx11, Gnpnat1, Acadvl, Slc25a20, Ctns, Pou1f1, Rbm28, Ssr4, Ldah,
Gtf3c1, Snrnp40, GM28285, Cd81, Angptl4, Cyb5r1, Naa20, Eif2b3, Ncdn, Gbp9, Eprs1, Gm17132, Atrip, Rbm34, Slc10a3, GM21897, Cpt1a, Abcb6, Herpud1, Mcam, Spag1, Prdx1, Zfp512b, Phb1, Slc19a2,
Mid1, Mtif2, Tmem208, Zcchc17, Trp53inp1, Aen, 1810009A15Rik, Polb, mt-Cytb, Gmip, Pgd, Atp5mc1, Calhm2, Noc3l, Ccng1, Dynll1, Nup42, BC005624, Mllt11, Abcc4, Rrp15, Mrps7, Rbm4, Nudt5, Gpatch11,
Cd59b, Tmem234, Sec23ip, Polr1g, Ppp1r15a, Dhx37, Tars2, Ier5, Gm17131, Ubxn4, RP24-560O24.2, Lpar6, Slfn2, Greb1, Dnajb13, G6pdx, Qpctl, B3galnt2, Ghitm, Pusl1, Pidd1, Slc4a2, Bpnt1, Cmah, Laptm5,
Ndufab1, Uchl5, Fbrs, Mob4, Dhx30, Sidt2, Rrp1b, mt-Nd3, Tma16, Ap1s3, Mrtfb, Phlda3, Rhbdd1, Zmpste24, Eme2, RP24-502D8.3, Gm42785, Polr2l, Slc3a2, Ndor1, Lrrc14, Rela, Tbrg4, Atp6v0a1, Impact,
Ttc13, Gm43960, Snf8, Tmem181b-ps, Parp4, GM10800, Chpf2, Ece2, Eogt, Tapbpl, Psmd5, Gm13722, Hmox1, Suclg1, Slc7a11, H13, Klhdc2, Rnf225, Wdr46, Wdr12, Lrrfip2, Dnaja1, Nopchap1, Hax1, Samhd1

Down-regulated or lower (250):
Zbed4, Cacna1d, Stx2, Wasf2, Cdkn2d, Cep72, Fads1, Acsl3, Hexb, Casp3, Dnai4, Elk4, Dpy19l1, Rpl23a, Dhcr7, Gm9938, Slc4a7, Prelid1, Mast2, Atad2, Depdc1b, Ccna2, Tent5c, Fdps, Hnrnpul1,
2510009E07Rik, Neil3, Tubb5, Cenpf, Cdc7, Plk4, Nipsnap2, Acly, Idh1, Pabir2, Rad21, Cbll1, Zfp41, Usp49, Stradb, Pex7, Cyp51, Aspm, Papss1, Pimreg, Rgs10, Raly, Ctdsp1, Pdik1l, Prickle1,
Zfp871, Sap130, Ramp1, Gzma, Txndc5, Cep55, Gpsm2, B230219D22Rik, Ckap5, Ckap2, Gmfg, Srebf2, Myzap, Phf6, Ldlr, Foxm1, Acat2, Lcorl, Sp4, Mesd, Gm15500, Mindy2, Tcf7, Smad5, Mdc1,
Stat5b, Prps1, Gm10275, Bcl11b, Insig1, Cdca3, Atl3, Tfdp2, Fgfr1op2, Egln3, Fyb1, Tbc1d9b, Dtnbp1, Kif24, Rps20, Tpx2, Ccng2, Fam117b, Nxt2, Zfp367, Eif3f, Phc1, Rpl22l1, Gch1, Wdtc1,
Dusp11, Kif15, Nde1, Sin3a, Ascc1, Cnep1r1, Dck, Mtss1, Stmn1, Ift140, Tbc1d1, Ada, Racgap1, Fxr1, Scd2, Llgl1, Pycard, Sema4c, Kif21b, Mki67, Pask, Ccp110, Oxct1, Anapc5, Slc31a1,
Lss, Aurkb, Tacc3, Pcif1, Cirbp, Cnot6, Fundc1, Cux1, Mxd3, Clspn, Rtkn2, Hnrnpa3, Sf3b1, Chml, Nek2, Kctd2, Ets1, Ing2, Glp1r, Dntt, Zfp507, Cetn2, Pofut4, Cox7a2l, Smc4,
Macroh2a1, Sptssa, Sh2b3, Rpsa, Arnt, Kat6a, Mis18bp1, Phf2, Slc25a30, Scaf11, Sp1, Anapc15, Csnk1g2, Nsd2, Arl15, Tgfbr1, Aacs, Rab3d, Rps17, Mroh2a, Cox6a1, Ucp2, Zkscan17, Setx, Nr3c2,
Acss1, Tmpo, Eef2, Jak2, Hjurp, Skp1, Fdft1, Spata6, 2700099C18Rik, Fer1l5, Grcc10, Ube3b, Mettl9, Ncapd3, Btf3l4, Hmgn5, Dhrs1, Ankrd13a, Nucks1, Sqle, Ska2, Lmnb1, Cln6, Btbd2, Fundc2,
Mvd, Dcp2, Sipa1l2, Iqgap3, Ccnb2, Eri1, Micu2, Pcnt, Serinc5, Tm7sf3, Rdh11, Gm28661, Rnf141, Mtmr12, Stard4, Elac1, Anln, Hivep1, Anp32e, Haus4, Itga6, Hmgb2, Cbx2, Zfp652, Nsdhl,
H3f3a, Tceanc, Tcf20, Msmo1, Sgo1, Cnot6l, Hmgcs1, Ikzf1, Hmgcr, Eef1a1, Pank2, Fam169b, Arhgap19, Rps6ka5, Epb41, Ckap2l, Mxra7, Ccni, Stil, Srgap2, Top2a, Pou6f1, Cdca2, Phf13, Cdca7

Gene list: Synergy Akt Dlx5 Pkf GSE149348 1
Study: GSE149348
